# CPD003 PC3 6H-luteolin-10.0

Organism: Homo sapiens
Source: Enrichr library LINCS L1000 Chem Pert
Set type: genes differentially expressed after treatment with a drug or compound
Resource: https://clue.io/

Up-regulated or higher (49):
- SPDL1 (spindle apparatus coiled-coil protein 1)
- ADH5 (alcohol dehydrogenase 5 (class III), chi polypeptide)
- IDH3A (isocitrate dehydrogenase (NAD(+)) 3 catalytic subunit alpha)
- L1CAM (L1 cell adhesion molecule)
- CHCHD7 (coiled-coil-helix-coiled-coil-helix domain containing 7)
- SLC35F2 (solute carrier family 35 member F2)
- NRP1 (neuropilin 1)
- TMT1A (thiol methyltransferase 1A)
- GALR2 (galanin receptor 2)
- HBB (hemoglobin subunit beta)
- OTOF (otoferlin)
- LAMB4 (laminin subunit beta 4)
- ALPK1 (alpha kinase 1)
- NOP14-AS1 (NOP14 antisense RNA 1)
- LY75 (lymphocyte antigen 75)
- NPRL3 (NPR3 like, GATOR1 complex subunit)
- RREB1 (ras responsive element binding protein 1)
- OPRM1 (opioid receptor mu 1)
- APOBEC3A (apolipoprotein B mRNA editing enzyme catalytic subunit 3A)
- HNRNPA3 (heterogeneous nuclear ribonucleoprotein A3)
- TM4SF1 (transmembrane 4 L six family member 1)
- ITGB5 (integrin subunit beta 5)
- MTMR8 (myotubularin related protein 8)
- RBMS1 (RNA binding motif single stranded interacting protein 1)
- IL16 (interleukin 16)
- OLFML2B (olfactomedin like 2B)
- ARHGAP33 (Rho GTPase activating protein 33)
- NOX4 (NADPH oxidase 4)
- SLC26A1 (solute carrier family 26 member 1)
- MIS18A (MIS18 kinetochore protein A)
- ARHGAP32 (Rho GTPase activating protein 32)
- PLIN3 (perilipin 3)
- BMP8A (bone morphogenetic protein 8a)
- C11orf71 (chromosome 11 open reading frame 71)
- DTNA (dystrobrevin alpha)
- PATJ (PATJ crumbs cell polarity complex component)
- CLEC7A (C-type lectin domain containing 7A)
- RTN3 (reticulon 3)
- EIF5A (eukaryotic translation initiation factor 5A)
- ASPH (aspartate beta-hydroxylase)
- ALG12 (ALG12 alpha-1,6-mannosyltransferase)
- P2RY14 (purinergic receptor P2Y14)
- PRCP (prolylcarboxypeptidase)
- PPFIBP2 (PPFIB scaffold protein 2)
- TCF12 (transcription factor 12)
- RBCK1 (RANBP2-type and C3HC4-type zinc finger containing 1)
- NR4A2 (nuclear receptor subfamily 4 group A member 2)
- AHCYL2 (adenosylhomocysteinase like 2)
- ALDH1A3 (aldehyde dehydrogenase 1 family member A3)

Down-regulated or lower (51):
- DAG1 (dystroglycan 1)
- BBS4 (Bardet-Biedl syndrome 4)
- RBM15B (RNA binding motif protein 15B)
- PCM1 (pericentriolar material 1)
- CCHCR1 (coiled-coil alpha-helical rod protein 1)
- ASF1B (anti-silencing function 1B histone chaperone)
- IL6ST (interleukin 6 cytokine family signal transducer)
- TNFRSF21 (TNF receptor superfamily member 21)
- IPO13 (importin 13)
- HLTF (helicase like transcription factor)
- ARF4 (ARF GTPase 4)
- HEG1 (heart development protein with EGF like domains 1)
- CHIC2 (cysteine rich hydrophobic domain 2)
- PLXNA1 (plexin A1)
- MELK (maternal embryonic leucine zipper kinase)
- OXCT1 (3-oxoacid CoA-transferase 1)
- DBH (dopamine beta-hydroxylase)
- DOCK9 (dedicator of cytokinesis 9)
- AP1M2 (adaptor related protein complex 1 subunit mu 2)
- BRCA2 (BRCA2 DNA repair associated)
- HSPH1 (heat shock protein family H (Hsp110) member 1)
- SIKE1 (suppressor of IKBKE 1)
- BABAM2 (BRISC and BRCA1 A complex member 2)
- GYS1 (glycogen synthase 1)
- MBD1 (methyl-CpG binding domain protein 1)
- B3GALT1 (beta-1,3-galactosyltransferase 1)
- PRR7 (proline rich 7, synaptic)
- APOC1 (apolipoprotein C1)
- HFE (homeostatic iron regulator)
- ADH7 (alcohol dehydrogenase 7 (class IV), mu or sigma polypeptide)
- ERC2-IT1 (ERC2 intronic transcript 1)
- ATG9A (autophagy related 9A)
- CPNE6 (copine 6)
- EIF2B3 (eukaryotic translation initiation factor 2B subunit gamma)
- LYRM1 (LYR motif containing 1)
- PSMA2 (proteasome 20S subunit alpha 2)
- ATXN7L1 (ataxin 7 like 1)
- ATP2C1 (ATPase secretory pathway Ca2+ transporting 1)
- PSME2 (proteasome activator subunit 2)
- TRAPPC3 (trafficking protein particle complex subunit 3)
- ADAMTS2 (ADAM metallopeptidase with thrombospondin type 1 motif 2)
- ASGR2 (asialoglycoprotein receptor 2)
- ARPP19 (cAMP regulated phosphoprotein 19)
- DUSP3 (dual specificity phosphatase 3)
- BMP7 (bone morphogenetic protein 7)
- EPHB2 (EPH receptor B2)
- IQGAP1 (IQ motif containing GTPase activating protein 1)
- PSMD2 (proteasome 26S subunit ubiquitin receptor, non-ATPase 2)
- HNRNPH2 (heterogeneous nuclear ribonucleoprotein H2)
- EML3 (EMAP like 3)
- MYDGF (myeloid derived growth factor)
